Organism: Homo sapiens
Source: Enrichr library HDSigDB Human 2021
Set type: gene signatures collected for Huntington's disease research
Resource: https://www.hdinhd.org/

Genes (321):
ABCB7, ACSF2, ACTR10, AFF4, AHCTF1, AK3, AKAP8, ALDH2, ANAPC1, ANKRD29, ANKRD46, AP3S2, ARHGAP26, ARL1, ARL6, ARL6IP1, ATP5F1A, ATP5PF, ATP6V0A1, ATP8A1, ATRN, AXL, BAG3, BBS4, BCCIP,
BCL6, BIRC6, BIRC8, BPNT2, C1GALT1C1, CA2, CAB39, CAPN2, CAPN7, CASKIN1, CASKIN2, CCN1, CCND2, CCNG1, CD38, CD63, CDC42BPB, CHM, CHMP1B, CHRDL1, CHST2, CHSY1, CKB, CLCC1, CLCN4,
CLU, CMTR1, CNTN1, COA3, COMMD4, COPE, COX4I2, CPE, CPNE2, CPSF2, CSDE1, CSNK2A1, CSNK2A3, CTSD, CTXND1, DAAM2, DCAF5, DCTN3, DCXR, DDOST, DDX46, DDX5, DHRS3, DLAT, DNAJC10,
DUSP19, EDNRA, EFHD2, ELAPOR2, EMC10, EMC8, ENSA, EP300, EPAS1, EPHX1, EXT2, FAM20A, FAM222B, FBXO2, FBXO25, FCHSD2, FEM1B, FGFR1, FIBP, FKBP2, FNBP4, FTH1, GAA, GAP43, GAREM2,
GARS1, GAS6, GDF10, GDPD1, GFRA1, GLG1, GLUL, GNA11, GNPTG, GPAM, GPM6A, GTF2A1, H1-4, H2AZ1, H2BC11, HBP1, HDAC1, HDAC2, HDDC3, HDGFL3, HECTD1, HERC1, HERC2, HES5, HMG20A,
HSP90AA1, HSP90AA4P, HSP90AB1, HSP90AB3P, HSPB8, ID1, ID3, IFT27, IMPA1, INTS4, IP6K1, IPO11, IPO9, IRAK2, ITFG1, JAK1, JUN, KCNE5, KCTD5, KDM5A, KIFAP3, KLHDC7A, KLHL22, KLHL7, LAMTOR2,
LFNG, LONRF2, LRIG1, LRPAP1, LRRC58, LXN, MARCHF6, MARF1, MATR3, MBIP, MDM2, METTL4, MFAP3L, MMAB, MPI, MRPL10, MRPL27, MRPS6, MSI1, MTDH, MYCBP2, NACC2, NAE1, NDFIP1, NDST1,
NECAP1, NFIX, NICN1, NMT1, NOL7, NOTCH1, NR2C2, NUDCD3, NUDT21, NUDT3, OAF, OPA3, OSCP1, OTUB1, PAFAH1B1, PAMR1, PARK7, PCDHGB1, PHF2, PHF20, PHLPP1, PIK3C3, PKIA, PLEKHM1, PMM1,
PMP22, PNKD, POLR2E, PPM1D, PPME1, PPP1R3C, PPP2R1A, PPP2R5A, PRR5, PSMB1, PSMD2, PTP4A2, PTPN12, QRICH1, RAB22A, RABGAP1L, RALGAPB, RAN, RAP2A, REX1BD, RGMA, RHOQ, RIDA, RND3, RNF14,
RNF182, RNF220, RPL17, RPL3, RPL32, RPS19, RPS24, RPS3, RTCB, RTL8A, RTL8B, RTL8C, SAFB, SAP18, SCRG1, SEC23A, SEMA4B, SH3PXD2B, SHISA4, SIK3, SLC16A2, SLC22A17, SLC25A12, SLC27A1, SLC30A10,
SLC38A3, SLC41A1, SLC6A9, SLCO1C1, SMAD4, SNRNP200, SNRPB, SON, SOX9, SPCS2, SQSTM1, SRPK2, SRPRA, SSRP1, STK24, STK25, STOML2, STT3A, SUPT5H, TASOR2, TBCEL, TFCP2L1, THRAP3, TIMP4, TIPARP,
TMEM100, TMEM106B, TMEM126B, TMEM176A, TMEM176B, TNFRSF19, TNFRSF1A, TNKS2, TOB1, TP53INP2, TPP1, TPP2, TRIB2, TRIM23, TRIM28, TRIM35, TRIP12, TSLIG3A, TSPAN3, UBE2D1, UBE2J1, UFL1, USP24, USP7, VPS11,
VPS33A, VPS4A, WDR48, WDR7, WDR82, WFS1, WIPI1, XIAP, XPO6, ZBED3, ZCCHC7, ZDHHC17, ZFP36L1, ZFR, ZHX2, ZMYM4, ZNF292, ZNF652, ZNRD2, ZWINT, ZYG11B

Gene list: Genes Changed Upon ZFP mHtt Repressor Treatment In R6/2 Astrocytes PMID31619545
Study: PMID:31619545
